Organism: Mus musculus
Source: Enrichr library HDSigDB Mouse 2021
Set type: gene signatures collected for Huntington's disease research
Resource: https://www.hdinhd.org/

Genes (12):
- Tnnt1 (troponin T1, skeletal, slow)
- Gabrd (gamma-aminobutyric acid (GABA) A receptor, subunit delta)
- Ndst4 (N-deacetylase/N-sulfotransferase (heparin glucosaminyl) 4)
- Reln (reelin)
- Tnfaip8l3 (tumor necrosis factor, alpha-induced protein 8-like 3)
- Npy (neuropeptide Y)
- Has2 (hyaluronan synthase 2)
- Atp6ap1l (ATPase, H+ transporting, lysosomal accessory protein 1-like)
- Krt12 (keratin 12)
- Pde11a (phosphodiesterase 11A)
- Lamp5 (lysosomal-associated membrane protein family, member 5)
- Mpped1 (metallophosphoesterase domain containing 1)

Gene list: Markers Present In Ndnf Car4 GABAergic Neurons PMID26727548
Study: PMID:26727548
